MYC OE MOUSE GSE55272 CREEDSID GENE 1822 UP
Mus musculus (genes given as human orthologs), ChEA3 benchmark signatures

Content: genes that go up after a single transcription factor is knocked out, knocked down or overexpressed (GEO study)

Genes (102):
- CXCL14 (C-X-C motif chemokine ligand 14)
- CCDC68 (coiled-coil domain containing 68)
- GAL (galanin and GMAP prepropeptide)
- SPATA21 (spermatogenesis associated 21)
- RAB11FIP1 (RAB11 family interacting protein 1)
- DYM (dymeclin)
- KRT18 (keratin 18)
- CCL5 (C-C motif chemokine ligand 5)
- CACNG4 (calcium voltage-gated channel auxiliary subunit gamma 4)
- NLRP2 (NLR family pyrin domain containing 2)
- ANXA10 (annexin A10)
- TDRD12 (tudor domain containing 12)
- CXCL10 (C-X-C motif chemokine ligand 10)
- RBP7 (retinol binding protein 7)
- ONECUT3 (one cut homeobox 3)
- DDIT4 (DNA damage inducible transcript 4)
- TMEM258 (transmembrane protein 258)
- NR4A3 (nuclear receptor subfamily 4 group A member 3)
- GNGT2 (G protein subunit gamma transducin 2)
- SPRR1B (small proline rich protein 1B)
- IQCF3 (IQ motif containing F3)
- SLC6A5 (solute carrier family 6 member 5)
- MX2 (MX dynamin like GTPase 2)
- SLC10A4 (solute carrier family 10 member 4)
- SNORA19 (small nucleolar RNA, H/ACA box 19)
- RRAD (RRAD, Ras related glycolysis inhibitor and calcium channel regulator)
- MNX1 (motor neuron and pancreas homeobox 1)
- CCL8 (C-C motif chemokine ligand 8)
- MIR190B (microRNA 190b)
- PVT1 (Pvt1 oncogene)
- VSIG4 (V-set and immunoglobulin domain containing 4)
- MICAL2 (microtubule associated monooxygenase, calponin and LIM domain containing 2)
- CCN6 (cellular communication network factor 6)
- ACTRT2 (actin related protein T2)
- CFAP70 (cilia and flagella associated protein 70)
- KCNJ10 (potassium inwardly rectifying channel subfamily J member 10)
- PPBP (pro-platelet basic protein)
- KRT8 (keratin 8)
- ADORA1 (adenosine A1 receptor)
- SSX9P (SSX family member 9, pseudogene)
- IGKJ1 (immunoglobulin kappa joining 1)
- SELP (selectin P)
- CLEC4D (C-type lectin domain family 4 member D)
- SLAIN1 (SLAIN family member 1)
- RETNLB (resistin like beta)
- KCNB2 (potassium voltage-gated channel subfamily B member 2)
- RELT (RELT TNF receptor)
- MMP8 (matrix metallopeptidase 8)
- PLCH2 (phospholipase C eta 2)
- SH3YL1 (SH3 and SYLF domain containing 1)
- GAST (gastrin)
- SAA3P (serum amyloid A3, pseudogene)
- CXCL13 (C-X-C motif chemokine ligand 13)
- LEP (leptin)
- GADD45G (growth arrest and DNA damage inducible gamma)
- MAEL (maelstrom spermatogenic transposon silencer)
- PPP1R3C (protein phosphatase 1 regulatory subunit 3C)
- VMO1 (vitelline membrane outer layer 1 homolog)
- FOXA1 (forkhead box A1)
- DNAJC22 (DnaJ heat shock protein family (Hsp40) member C22)
- IL1B (interleukin 1 beta)
- KRTAP26-1 (keratin associated protein 26-1)
- FOXF1 (forkhead box F1)
- NRG3 (neuregulin 3)
- S100A8 (S100 calcium binding protein A8)
- WDR76 (WD repeat domain 76)
- FFAR1 (free fatty acid receptor 1)
- RNASE9 (ribonuclease A family member 9 (inactive))
- CEBPD (CCAAT enhancer binding protein delta)
- SLC25A25 (solute carrier family 25 member 25)
- CD5L (CD5 molecule like)
- PALB2 (partner and localizer of BRCA2)
- PGAP4 (post-GPI attachment to proteins GalNAc transferase 4)
- SPAG8 (sperm associated antigen 8)
- NEK2 (NIMA related kinase 2)
- MEX3A (mex-3 RNA binding family member A)
- DMRTC1B (DMRT like family C1B)
- CTSG (cathepsin G)
- BEX1 (brain expressed X-linked 1)
- H2AP (H2A.P histone)
- CXCR2 (C-X-C motif chemokine receptor 2)
- ICAM1 (intercellular adhesion molecule 1)
- OPN5 (opsin 5)
- LDHC (lactate dehydrogenase C)
- OTUB2 (OTU deubiquitinase, ubiquitin aldehyde binding 2)
- GYPA (glycophorin A (MNS blood group))
- DSCC1 (DNA replication and sister chromatid cohesion 1)
- H3C7 (H3 clustered histone 7)
- BATF3 (basic leucine zipper ATF-like transcription factor 3)
- MIRLET7G (microRNA let-7g)
- IQCH (IQ motif containing H)
- MEST (mesoderm specific transcript)
- UBE2C (ubiquitin conjugating enzyme E2 C)
- TEX38 (testis expressed 38)
- MS4A4A (membrane spanning 4-domains A4A)
- MOGAT2 (monoacylglycerol O-acyltransferase 2)
- ADRA1A (adrenoceptor alpha 1A)
- KCNMB4 (potassium calcium-activated channel subfamily M regulatory beta subunit 4)
- OPN1MW (opsin 1, medium wave sensitive)
- S100A9 (S100 calcium binding protein A9)
- NEK5 (NIMA related kinase 5)
- MIP (major intrinsic protein of lens fiber)
